Set: Raltitrexed_CHP-212
Species: Homo sapiens
Database: Harmonizome dataset Tahoe Therapeutics Tahoe 100M Perturbation Atlas
Description: Raltitrexed perturbation in CHP-212 cell line (Tahoe Therapeutics)
Set type: drug perturbation
Association: gene-drug perturbation associations by differential expression of gene following drug perturbation
Measurement: gene expression by RNA-seq

Increased expression (100):
IGF2 AKAP12 FMN1 LSAMP GAPDH ANTXR1 TRIO ACTG1 RNF213 PLPP1 ADAMTS9 SRRM2 TIMP3 PDGFRB THSD4 BPTF STAT3 EIF1 ZBTB20 LGR5 NFAT5 HSPA8 PTPRD MEIS2 PACS1
IGFBP3 MMP2 CRH COL1A1 CEMIP LRFN5 COL4A2 PLAT PCBP3 CDH10 SEPTIN9 RGS5 AOPEP COL4A5 FRMD4A PTPRK SLC6A6 BCAS3 HIVEP2 GLCCI1 EGR1 PDE3A TENM4 LRRFIP1 PRKCA
NALF1 PRRC2B NBEA MSI2 MAP3K1 RPTOR B2M DYNC1H1 P4HB TPST1 TLE4 FAM107B TPT1 NCAM2 REV3L RPL23 DNAH14 CTSB CALD1 SSH2 CALU GULP1 IFI16 HSPD1 SMYD3
VPS13B DISC1 ANKS1A CPED1 MAPK10 RAB7A PRRC2C ITPR2 DUSP16 RGS4 POLR2A AMOTL1 ADGRB3 RASSF8 ZMIZ1 P4HA1 TRIM24 FNBP1 NUFIP2 RPL4 KLHL13 SIK2 TCF12 ATRX JMJD1C

Decreased expression (100):
- DDX1 (DEAD-box helicase 1)
- HSP90B1 (heat shock protein 90 beta family member 1)
- HSPA5 (heat shock protein family A (Hsp70) member 5)
- PTMA (prothymosin alpha)
- LUC7L3 (LUC7 like 3 pre-mRNA splicing factor)
- LPIN1 (lipin 1)
- GBE1 (1,4-alpha-glucan branching enzyme 1)
- DSCAM (DS cell adhesion molecule)
- NUCKS1 (nuclear casein kinase and cyclin dependent kinase substrate 1)
- PTK2 (protein tyrosine kinase 2)
- ZFAND3 (zinc finger AN1-type containing 3)
- HNRNPU (heterogeneous nuclear ribonucleoprotein U)
- TOP2A (DNA topoisomerase II alpha)
- HNRNPH1 (heterogeneous nuclear ribonucleoprotein H1)
- HELZ (helicase with zinc finger)
- HSP90AA1 (heat shock protein 90 alpha family class A member 1)
- MBNL1 (muscleblind like splicing regulator 1)
- NEK7 (NIMA related kinase 7)
- KMT2E (lysine methyltransferase 2E (inactive))
- RTN4 (reticulon 4)
- KMT2C (lysine methyltransferase 2C)
- NPM1 (nucleophosmin 1)
- TRIB2 (tribbles pseudokinase 2)
- CENPE (centromere protein E)
- WAC (WW domain containing adaptor with coiled-coil)
- CENPF (centromere protein F)
- HMGA1 (high mobility group AT-hook 1)
- NAA15 (N-alpha-acetyltransferase 15, NatA auxiliary subunit)
- UBE2O (ubiquitin conjugating enzyme E2 O)
- SCN9A (sodium voltage-gated channel alpha subunit 9)
- SPAG9 (sperm associated antigen 9)
- RAB1A (RAB1A, member RAS oncogene family)
- MAP3K2 (mitogen-activated protein kinase kinase kinase 2)
- DPH6 (diphthamine biosynthesis 6)
- LINGO2 (leucine rich repeat and Ig domain containing 2)
- FOXK2 (forkhead box K2)
- PTPN13 (protein tyrosine phosphatase non-receptor type 13)
- HNRNPC (heterogeneous nuclear ribonucleoprotein C)
- MAP1B (microtubule associated protein 1B)
- RPS25 (ribosomal protein S25)
- ELF2 (E74 like ETS transcription factor 2)
- EGLN1 (egl-9 family hypoxia inducible factor 1)
- NRG1 (neuregulin 1)
- KDM3A (lysine demethylase 3A)
- PPP2R2A (protein phosphatase 2 regulatory subunit Balpha)
- ODR4 (odr-4 GPCR localization factor homolog)
- SEMA3C (semaphorin 3C)
- PDE4D (phosphodiesterase 4D)
- RPS24 (ribosomal protein S24)
- ASPH (aspartate beta-hydroxylase)
- NUP153 (nucleoporin 153)
- QKI (QKI, KH domain containing RNA binding)
- KCNMA1 (potassium calcium-activated channel subfamily M alpha 1)
- EPRS1 (glutamyl-prolyl-tRNA synthetase 1)
- CALM2 (calmodulin 2)
- KCNQ5 (potassium voltage-gated channel subfamily Q member 5)
- MAP4K3 (mitogen-activated protein kinase kinase kinase kinase 3)
- ZSWIM6 (zinc finger SWIM-type containing 6)
- SLMAP (sarcolemma associated protein)
- MTDH (metadherin)
- SMG1 (SMG1 nonsense mediated mRNA decay associated PI3K related kinase)
- PAPOLA (poly(A) polymerase alpha)
- UBA6 (ubiquitin like modifier activating enzyme 6)
- IRF2BP2 (interferon regulatory factor 2 binding protein 2)
- NDRG1 (N-myc downstream regulated 1)
- SRPK2 (SRSF protein kinase 2)
- RPL38 (ribosomal protein L38)
- PIAS2 (protein inhibitor of activated STAT 2)
- DTNA (dystrobrevin alpha)
- RFX7 (regulatory factor X7)
- TAF1D (TATA-box binding protein associated factor, RNA polymerase I subunit D)
- HMGA2 (high mobility group AT-hook 2)
- MLLT10 (MLLT10 histone lysine methyltransferase DOT1L cofactor)
- CBL (Cbl proto-oncogene)
- ZNF292 (zinc finger protein 292)
- LMNA (lamin A/C)
- TMF1 (TATA element modulatory factor 1)
- ZNF207 (zinc finger protein 207)
- MIS18BP1 (MIS18 binding protein 1)
- RPS2 (ribosomal protein S2)
- DHX9 (DExH-box helicase 9)
- SYNCRIP (synaptotagmin binding cytoplasmic RNA interacting protein)
- DIAPH3 (diaphanous related formin 3)
- AUH (AU RNA binding methylglutaconyl-CoA hydratase)
- ITCH (itchy E3 ubiquitin protein ligase)
- MKI67 (marker of proliferation Ki-67)
- LRCH3 (leucine rich repeats and calponin homology domain containing 3)
- PPP6R3 (protein phosphatase 6 regulatory subunit 3)
- ACTR2 (actin related protein 2)
- ARHGEF12 (Rho guanine nucleotide exchange factor 12)
- PAWR (pro-apoptotic WT1 regulator)
- PRPF40A (pre-mRNA processing factor 40A)
- MAP4K5 (mitogen-activated protein kinase kinase kinase kinase 5)
- ANXA2 (annexin A2)
- FOXP1 (forkhead box P1)
- UBXN7 (UBX domain protein 7)
- RBMX (RNA binding motif protein X-linked)
- ERBIN (erbb2 interacting protein)
- TLK1 (tousled like kinase 1)
- CDH13 (cadherin 13)
